Organism: Homo sapiens
Source: BioGRID ORCS
Library: Human Kinase Domain-Focused CRISPR Knockout Library (CRISPRn, knockout, Cas9)
Format: Pool, negative selection
Genes scored: 479
Analysis: Log2 Fold Change (L2FC)
Hit criterion: Score.1 (CRISPR Score (CS)) < -1.5
Study: Tarumoto Y (2018), PMID 29526696

Hits (38):
- CHEK1 (checkpoint kinase 1): CRISPR Score (CS) -7.26
- ATR (ATR checkpoint kinase): CRISPR Score (CS) -5.46
- JAK2 (Janus kinase 2): CRISPR Score (CS) -4.71
- DYRK1A (dual specificity tyrosine phosphorylation regulated kinase 1A): CRISPR Score (CS) -4.33
- TRRAP (transformation/transcription domain associated protein): CRISPR Score (CS) -4.07
- PLK1 (polo like kinase 1): CRISPR Score (CS) -3.91
- BUB1 (BUB1 mitotic checkpoint serine/threonine kinase): CRISPR Score (CS) -3.66
- STK11 (serine/threonine kinase 11): CRISPR Score (CS) -3.31
- PIM1 (Pim-1 proto-oncogene, serine/threonine kinase): CRISPR Score (CS) -3.27
- CDK6 (cyclin dependent kinase 6): CRISPR Score (CS) -3.25
- WNK1 (WNK lysine deficient protein kinase 1): CRISPR Score (CS) -3.15
- BUB1B (BUB1 mitotic checkpoint serine/threonine kinase B): CRISPR Score (CS) -3.09
- AURKB (aurora kinase B): CRISPR Score (CS) -3.01
- CDK7 (cyclin dependent kinase 7): CRISPR Score (CS) -2.91
- CDK1 (cyclin dependent kinase 1): CRISPR Score (CS) -2.87
- PRKDC (protein kinase, DNA-activated, catalytic subunit): CRISPR Score (CS) -2.84
- RIOK2 (RIO kinase 2): CRISPR Score (CS) -2.81
- CDK2 (cyclin dependent kinase 2): CRISPR Score (CS) -2.75
- PHKG2 (phosphorylase kinase catalytic subunit gamma 2): CRISPR Score (CS) -2.61
- CDC7 (cell division cycle 7): CRISPR Score (CS) -2.54
- CDK12 (cyclin dependent kinase 12): CRISPR Score (CS) -2.37
- MAPK14 (mitogen-activated protein kinase 14): CRISPR Score (CS) -2.33
- STK40 (serine/threonine kinase 40): CRISPR Score (CS) -2.32
- WNK4 (WNK lysine deficient protein kinase 4): CRISPR Score (CS) -2.29
- PRP4K (pre-mRNA processing factor kinase PRP4K): CRISPR Score (CS) -2.26
- MKNK1 (MAPK interacting serine/threonine kinase 1): CRISPR Score (CS) -2.14
- CDK9 (cyclin dependent kinase 9): CRISPR Score (CS) -2.1
- NRBP1 (nuclear receptor binding protein 1): CRISPR Score (CS) -2
- MAST1 (microtubule associated serine/threonine kinase 1): CRISPR Score (CS) -1.99
- AURKA (aurora kinase A): CRISPR Score (CS) -1.96
- SMG1 (SMG1 nonsense mediated mRNA decay associated PI3K related kinase): CRISPR Score (CS) -1.87
- TTBK1 (tau tubulin kinase 1): CRISPR Score (CS) -1.8
- AKT2 (AKT serine/threonine kinase 2): CRISPR Score (CS) -1.79
- ACVRL1 (activin A receptor like type 1): CRISPR Score (CS) -1.79
- CDK11B (cyclin dependent kinase 11B): CRISPR Score (CS) -1.65
- KSR1 (kinase suppressor of ras 1): CRISPR Score (CS) -1.63
- MAP2K2 (mitogen-activated protein kinase kinase 2): CRISPR Score (CS) -1.59
- CDK11A (cyclin dependent kinase 11A): CRISPR Score (CS) -1.54

Screen: Cell-essential genes from a targeted transcription factor screen in SET-2
this is not a genome-wide screen; the authors screened a targeted kinase domain library in AML versus non-AML cells
Cells: SET-2 (Acute Myeloid Leukemia Cell Line)
Setup: Timecourse, 12 Doublings
Phenotype: cell proliferation
